LJP005 MCF10A 3H-NU-7441-10
Homo sapiens, Enrichr library LINCS L1000 Chem Pert

Set type: genes differentially expressed after treatment with a drug or compound
Resource: https://clue.io/

Up-regulated or higher (69):
HSP90B1, SCNN1A, VTCN1, CLU, INSIG1, CREB3L2, IER3, RRBP1, FGB, TMEM45A, KRT19, PMAIP1, PEG10, NFKBIA, DKFZP586I1420, CDKN1A, CRYAB, ASS1, ORM1, CST6, LXN, DEFB1, RPS4Y1, RARRES1, EIF1AY,
EDEM1, H2AC6, H2BC5, DDX3Y, ID3, BNIP3L, SERPINE2, ID2, SPINT2, ZNF331, TSC22D3, CHI3L1, H1-2, CCND2, H2BC12, SERPINA3, PPP1R3C, CD24, HOXA5, DMBT1, CAV1, SOX9, SRGN, KRT8, CEP15,
MT1X, PTN, CFB, ATF3, KCNJ16, SKAP2, GPX3, CXCL8, FN1, FGG, H2BC12L, TFPI, GSTM3, CXCL2, CDH1, PAPSS2, ETV1, MAGED2, TXNIP

Down-regulated or lower (29):
GIMAP6, ASPN, TMEM204, IARS2, JAM3, TARP, ATF1, MFAP5, TCEAL9, JADE2, GUCY1B1, POLR1D, EIF5, SMAGP, MYC, NPY, MAP7, TSPAN8, RRS1, FAS, LAMP5, ADRB2, ATP5MJ, FOSL1, LMO2,
JMJD6, NOP16, HEY1, GUSBP3
